Organism: Mus musculus
Source: Enrichr library RNAseq Automatic GEO Signatures Mouse
Set type: genes differentially expressed between conditions of a GEO RNA-seq study

Up-regulated or higher (250):
Cap2, Acer2, Josd2, Dio2, Anxa8, Fv1, Ermn, Pmaip1, Ttll7, Lztr1, 5031439G07Rik, Adipor2, Sack1d, Septin4, Serpinb6b, Lynx1, Cpne7, Eif5a2, Kirrel2, Snx31, Gls2, Scn2b, Nup58, Chp1, Stxbp6,
Ndrg4, Scn4b, Nrgn, Kcnab3, Mtmr2, Sh3bgrl2, Tspan15, Pgbd5, Plp1, Nutf2, Cldn11, Zbtb7b, Agrp, Plin4, Itch, Acsl3, S1pr5, Zfyve27, Mbp, Ldb3, Arhgap6, Nutf2-ps1, Ddr1, Setd7, Synj2,
Ccnl2, Kcnab1, Prr13, Slc14a2, Plac9, Sult1a1, Glul, Tnnt1, Gm6123, Nabp2, Prodh, Vdac3-ps1, Arhgef37, Tmem278, Cpne9, Usp54, Slc66a2, Ppp1r12c, Kcng4, Gprc5b, Cacng7, Fads6, Rprml, Rtkn, Snx32,
Mims2, Enpp2, Gss, Nde1, Esrra, Galnt6, Zdhhc22, Bin1, Fa2h, Ano3, Phyhip, Nsmf, Carhsp1, Ngb, Oxr1, Etnppl, Pvalb, Sgk2, Mcf2, Smim3, Pmvk, Adi1, Plekhg3, Creg1, Golm1,
Htr3a, Osbpl1a, Cplx1, Eef1akmt1, Rhou, Ldhd, Zc3h11a, Tjap1, Them6, Heph, Slc38a9, Lpar1, Adgrd1, Man2b1, Ly6c1, Gemin4, Il1rap, Sdc4, Hhatl, Actr1b, Fam185a, Avpi1, Mal, Akap19, Zfp598,
Arrdc2, Mog, Clgn, Ptx4, Glns-ps1, Cops7a, Gsn, Gstm7, Tmem123, Cdh19, Scrg1, Lpxn, Nkain1, Cirsr, Cab39l, P4ha2, Atp10a, Ldhb-ps, Ahcyl, Pygm, Mobp, Tcea2, Pcp4l1, Atpaf1, Pex5l,
Nek7, Rab11b, Api5, Arhgef9, Pcyt2, Otx2, Crebl2, Kcnc2, Ca7, Cyp2j9, Nmbr, Ciapin1, Svip, Smim12, Gm29216, Rnf225, Ppme1, Cmtm3, Nefh, Mpeg1, Stx8, Eif1b, Bmerb1, Xpo7, Trpm2,
Kcnj9, Hc, Opalin, Ociad2, Plcd4, Scn1a, Pdp1, Gcdh, Erbb3, Wnt3, Kcna1, Mt3, Prss41, Ogfrl1, Rab37, Rnf112, Sytl2, Gjb4, Snap25, Cck, Agfg2, LHFP, Shox2, Mctp2, Sh2d5,
Amph, Sis, Ccdc136, Vil1, Man1a, Klf15, Ell2, Akain1, Gm9843, Ankrd34c, St3gal4, Rgs3, Vav3, Nrip3, Got1, Atic, Pik3c3, AI429214, Klhl2, Kcnab2, Ankrd45, Cpe, Cyp2d22, Stum, Tmem25,
Cds1, Mob2, Erhrt-ps, Necab1, Tmod1, Esrrg, Tspan2, Prom1, Relt, Cnp, Sgpp2, Trak2, Tekt4, Srxn1, Clic6, Pdlim2, Dao, Pcp4, Slitrk6, Fpgt, Atg4c, Tmem63a, Tsc22d3, Klhl17, Hapln2

Down-regulated or lower (250):
Slc22a6, Ddr2, Prss35, Ube2l6, Ca13, Aldh1a2, Ebf3, Smoc1, Lrp10, Angptl2, Bcam, Ranbp3l, Mmp2, Dach2, Rgma, Adgra2, Igfbp4, Wnt6, Col5a1, Rps6ka6, Gm7964, Col1a2, Cd34, Sema3f, Cdh23,
Lmx1b, Dnah8, Cd93, AW551984, Zfpm1, Htra3, Alcam, Cdh1, Scand1, Dnase2a, Knl1, Thbd, Sall2, Ccn3, Nova1, Grid2, Irf2bpl, Emp2, Bmp7, Gfra2, Hspg2, Junb, Pcdh17, Gxylt2, Ncam2,
Col2a1, Lrfn1, Pcolce, Gm16042, Dab2, Ptpru, Slc26a7, Trabd2b, Mrgprf, Slc30a10, Tril, Steap3, Adamts9, Notch3, Alx4, Kit, 1700024J04Rik, Npas3, Scarf2, Myof, Cacna2d1, Rcn3, H1f10, Col18a1, Prrt4,
Gprc5c, Fbn1, Col6a3, Ogn, Traf3, Aebp1, Dtx1, Alas2, Vangl2, Aplnr, Lhfpl2, Igf2, Slc47a1, Olfml2a, Slc6a13, Igfbp2, H1f5, Npnt, Tgfbr2, Cdh24, Gm3055, Ehd2, Cpz, Prdm6, Mmp14,
Kcna3, Ecrg4, Cemip, Spta1, Fzd7, Disp1, Loxl1, Pcdh19, Cenpf, Ppic, Col12a1, Sphk1, Ptgds, Fat4, Ybx3, Foxd1, Irs1, Nxph4, Crabp2, Tlr12, Loxl2, Trib2, Sik1, Prr3, 2310022B05Rik,
Igdcc4, Epb41, Atp7b, Spc25, Fmod, Csk, Col4a2, Tspan18, Lhx1, Sipa1, Basp1, Gm3002, Col6a1, Kdr, Gpx3, Gpx6, Nid2, Aoc3, Ltbp4, Col3a1, Camsap3, Marchf9, Ptpre, Hap1, Npr3,
Mfap2, Tnxb, Col6a2, Gjb2, Rac3, Pdgfrb, Megf6, Cpxm1, Fabp7, Gm5796, Lama4, Itga6, Serpind1, Rab3d, Pde5a, Gsc, Slc38a5, Ptk7, Cd248, Cdh5, Rprm, Pbxip1, Phldb2, Itga7, Dzip1,
Asic1, Emp3, C2cd4c, Antxr2, Itga1, Dok4, Adamtsl3, Hic1, Tnfrsf8, Vgf, Anpep, Lamb2, Adgrb2, AC087559.1, Apln, Alpl, Slc22a8, Med25, Stab1, Slc13a4, Trp53i11, Tbx18, Samd4, Slc13a3, Podxl,
Nid1, Flnc, Mrc2, Tent5c, Igfbp6, Kcnc4, Adra2a, 2810459M11Rik, Svep1, Sned1, Hbb-bs, Itga9, Reln, Srsf12, Foxc1, Ephb4, Scara3, Plpp3, Foxc2, Fos, Fat2, Nrp1, Man1c1, Fam180a, Kif26a,
Piezo1, Mdga1, Sash1, Irs4, Col4a1, Lbp, Gm14017, Ednra, Ltbp1, Bmp4, Sfrp4, Arhgap29, Pcdh11x, Slc9a2, Zfp574, Itpkb, Slc39a8, Emilin1, Igfbp7, Tuba1c, Vtn, Col4a5, Gabra5, Dock6, Cd74

Gene set: Transgenerational Thyroid Hypothalamus F2 GSE116568 1
Study: GSE116568
